Almonertinib (hydrochloride)_BT-474
Homo sapiens, Harmonizome dataset Tahoe Therapeutics Tahoe 100M Perturbation Atlas

Almonertinib (hydrochloride) perturbation in BT-474 cell line (Tahoe Therapeutics)

Set type: drug perturbation
Association: gene-drug perturbation associations by differential expression of gene following drug perturbation
Measurement: gene expression by RNA-seq

Increased expression (100):
RPL23, PTMA, RPL35A, RPS3, NDRG1, FTH1, HSP90AA1, GAPDH, RPL9, RABGEF1, RPS12, FTL, TPT1, RPL37A, RPL31, RPS8, ARL6IP1, RPL12, RPS19, RPS13, HSP90AB1, RPL26, RPS2, RPL27A, MCL1,
UQCRB, SERPINA3, TOP2A, EGR1, MT2A, RPL11, HILPDA, RPLP1, IFI6, RPS17, HSP90B1, AKAP12, P4HB, TMSB10, BNIP3L, ENO2, RPL17-C18orf32, VIM, EIF1, RPLP0, RPL30, RPL37, RPL34, B2M, PPME1,
RPS6, WSB1, RPS24, RBPJ, RPL36, CENPF, COX8A, NFKBIA, RPL13A, RPL5, RBM25, RPS29, RPLP2, LDHA, COX6C, INTS6, COXFA4, ENO1, RPS27A, HNRNPA1, RPL7A, CCNL1, AURKA, PRR11, SERPINE1,
RPS25, MKNK2, TAX1BP1, RPL36A, PPP1R15A, TUBA1C, ATF4, TUBA1B, MIEN1, PABPN1, VCL, CUL3, RPS16, RPL36AL, RPL15, NAP1L1, FAM162A, KMT2E, NDUFA1, RPS4X, GCC2, RPS27, RSRC2, CTNNB1, IGF2

Decreased expression (100):
ZMYND8 ACACA CDK12 THSD4 CATSPERB TRPS1 ERBB2 RARRES1 LASP1 LPP ASPH PBX1 PTPRK NEDD4L TENM2 CCND1 VMP1 ITCH TRIO AHNAK PRRC2B DNAH14 AGAP1 INPP4B CEP250
ABCC3 KIAA1217 TBL1XR1 SHANK2 SCD HNRNPU CLTC ZFAND3 PTK2 EHMT1 PAWR PARP14 TC2N DENND1A TRPC4AP SMYD3 GSK3B NAALADL2 JMJD1C LIMCH1 CEMIP GMDS RIMS2 PATJ FBXL20
ANK3 IL1RAPL2 ARFGEF2 SLC7A2 ZC3H11A EXOC4 DSPP BCAS3 SAMD12 MSI2 NFIA ARID5B MLLT6 TMEM123 LGALS12 CUX1 PMEPA1 NF1 CD164 APP RNF19A STAU1 CTNND1 NRIP1 TMSB4X
FOXP1 IMMP2L DTNA NCOA6 TOM1L1 ZNF217 IGFBP5 PRKCA MBD4 TMC5 DUSP16 ACSS2 PLCB1 BCAS1 EFNA5 ARHGAP32 MIPOL1 ANKRD36C UBE2H ACSL3 PRLR SYNE2 TRAPPC9 ARID4B YWHAZ
